BRD-K17561142_-666_HEPG2_6.0_h_10.0_um
Homo sapiens, Harmonizome dataset LINCS L1000 CMAP Signatures of Differentially Expressed Genes for Small Molecules

Set type: small molecule perturbation
Association: gene-small molecule associations by differential expression of gene following small molecule perturbation
Measurement: gene expression by L1000 assay

Increased expression (87):
- GRB10 (growth factor receptor bound protein 10)
- ASNS (asparagine synthetase (glutamine-hydrolyzing))
- EGR3 (early growth response 3)
- ID2 (inhibitor of DNA binding 2)
- ANKRD11 (ankyrin repeat domain 11)
- GADD45B (growth arrest and DNA damage inducible beta)
- DDIT3 (DNA damage inducible transcript 3)
- NIBAN1 (niban apoptosis regulator 1)
- HCAR3 (hydroxycarboxylic acid receptor 3)
- NUPR1 (nuclear protein 1, transcriptional regulator)
- UBXN7 (UBX domain protein 7)
- CHIC2 (cysteine rich hydrophobic domain 2)
- SLC25A36 (solute carrier family 25 member 36)
- S100P (S100 calcium binding protein P)
- F3 (coagulation factor III, tissue factor)
- ETV5 (ETS variant transcription factor 5)
- COL6A2 (collagen type VI alpha 2 chain)
- CCL20 (C-C motif chemokine ligand 20)
- MME (membrane metalloendopeptidase)
- MYC (MYC proto-oncogene, bHLH transcription factor)
- FOXO1 (forkhead box O1)
- KLHL24 (kelch like family member 24)
- SERPINE1 (serpin family E member 1)
- ENPP1 (ectonucleotide pyrophosphatase/phosphodiesterase 1)
- BIK (BCL2 interacting killer)
- MUC5B (mucin 5B, oligomeric mucus/gel-forming)
- PLAU (plasminogen activator, urokinase)
- NLGN4X (neuroligin 4 X-linked)
- H1-0 (H1.0 linker histone)
- ELF1 (E74 like ETS transcription factor 1)
- BMP2 (bone morphogenetic protein 2)
- FOSB (FosB proto-oncogene, AP-1 transcription factor subunit)
- KLF9 (KLF transcription factor 9)
- ZFP36 (ZFP36 zinc finger CCCH-type)
- MYO10 (myosin X)
- CD9 (CD9 molecule)
- FDFT1 (farnesyl-diphosphate farnesyltransferase 1)
- XBP1 (X-box binding protein 1)
- ZNF451 (zinc finger protein 451)
- ARPP19 (cAMP regulated phosphoprotein 19)
- ZMIZ1 (zinc finger MIZ-type containing 1)
- BCL6 (BCL6 transcription repressor)
- BHLHE40 (basic helix-loop-helix family member e40)
- GTPBP1 (GTP binding protein 1)
- MT1X (metallothionein 1X)
- HECA (HECA ribonucleoprotein granule regulator)
- PHLDA2 (pleckstrin homology like domain family A member 2)
- DNAJB9 (DnaJ heat shock protein family (Hsp40) member B9)
- KLF4 (KLF transcription factor 4)
- DSP (desmoplakin)
- ARHGEF2 (Rho/Rac guanine nucleotide exchange factor 2)
- JUNB (JunB proto-oncogene, AP-1 transcription factor subunit)
- 1060P11.3
- PLAT (plasminogen activator, tissue type)
- MT1H (metallothionein 1H)
- RNMT (RNA guanine-7 methyltransferase)
- NFIL3 (nuclear factor, interleukin 3 regulated)
- ZBTB35 (zinc finger and BTB domain containing 35)
- CD44 (CD44 molecule (IN blood group))
- FOSL2 (FOS like 2, AP-1 transcription factor subunit)
- GLG1 (golgi glycoprotein 1)
- HMGCR (3-hydroxy-3-methylglutaryl-CoA reductase)
- TCN1 (transcobalamin 1)
- ICAM1 (intercellular adhesion molecule 1)
- PSD3 (pleckstrin and Sec7 domain containing 3)
- VEGFA (vascular endothelial growth factor A)
- ATF3 (activating transcription factor 3)
- HERPUD1 (homocysteine inducible ER protein with ubiquitin like domain 1)
- KDM3A (lysine demethylase 3A)
- ZBTB16 (zinc finger and BTB domain containing 16)
- HES1 (hes family bHLH transcription factor 1)
- DDIT4 (DNA damage inducible transcript 4)
- FOXO3 (forkhead box O3)
- SHTN1 (shootin 1)
- TMEM87A (transmembrane protein 87A)
- SLC7A1 (solute carrier family 7 member 1)
- MAFF (MAF bZIP transcription factor F)
- SAT1 (spermidine/spermine N1-acetyltransferase 1)
- RARRES1 (retinoic acid receptor responder 1)
- SFRP4 (secreted frizzled related protein 4)
- PALLD (palladin, cytoskeletal associated protein)
- NFE2L2 (NFE2 like bZIP transcription factor 2)
- PER1 (period circadian regulator 1)
- CAMK2N1 (calcium/calmodulin dependent protein kinase II inhibitor 1)
- MT2A (metallothionein 2A)
- MT1G (metallothionein 1G)
- EGR1 (early growth response 1)

Decreased expression (42):
PSMB8 XIST MAT2A IFIT1 FHL1 LRRN3 CTSC ADIRF TXNDC9 TARBP1 ID4 ADA GNG11 GLO1 PBX3 RHOB CD36 RPS11 AQP1 PLK1 TGM2 RPL38 PSMD12 NME4 HSPA1A
SERPINB2 HBB TSPAN13 PLAC8 CAST PPP1R3C PCP4 NT5DC2 CANT1 CETN2 FABP5 GSTA4 FASTKD5 MAPKAPK3 RBP4 TM4SF1 IGFBP7
